MAP2K4
Homo sapiens, Harmonizome dataset CM4AI KOLF21J CRISPRi Gene Perturbation Atlas

mitogen-activated protein kinase kinase 4. This gene encodes a member of the mitogen-activated protein kinase (MAPK) family. Members of this family act as an integration point for multiple biochemical signals and are involved in a wide variety of cellular processes such as proliferation, differentiation, transcription regulation, and development. They form a three-tiered signaling module composed of MAPKKKs, MAPKKs, and MAPKs. This protein is phosphorylated at serine and threonine residues by MAPKKKs and subsequently phosphorylates downstream MAPK targets at threonine and tyrosine residues. A similar protein in mouse has been reported to play a role in liver organogenesis. A pseudogene of this gene is located on the long arm of chromosome X. Alternative splicing results in multiple transcript variants. [provided by RefSeq, Jul 2013] (NCBI Entrez Gene Database, 6416)

Set type: gene perturbation
Association: gene-gene perturbation associations by differential expression of gene A following perturbation of gene B
Measurement: gene expression by RNA-seq

Increased expression (236):
ADGRG3, CTSS, OSGIN1, IMPG1, UBE2QL1, POU2F3, EBF4, IL31RA, KLK6, CCDC142, KCNJ8, P2RX2, BPIFB1, PCDHGA11, PPP1R14C, ASAH2, ZNF436, APOB, OVCH1, OIT3, FER1L6, WNK4, NAPSA, SLC6A4, MATN4,
GRK7, LYL1, CD93, CORT, PEAR1, SLC26A9, TKTL1, TXLNB, SLC22A10, DDN, SLC46A3, SLC5A7, PAX2, OLIG3, GYPB, KCNE2, SPATA22, BHMT2, ATOH8, JCHAIN, IL18R1, SPAG6, NDUFB4, CLCF1, TNS4,
TMEM71, BATF, RSPO2, CHRNB2, PECAM1, RFPL3, NRROS, NCKAP1L, TDRD1, EDDM3A, SIGLEC7, RAD23B, LRRC8C-DT, ACER1, STX16, TBC1D3B, TREX2, RDH8, TSPAN1, GATA2, CDKL1, HNF1B, IRAG2, H3-5, CIMAP1B,
LOC124903233, CLEC20A, CCDC197, CFAP206, AJM1, CCDC163, CFAP119, PMIS2, DLK2, PRG4, LGALS7B, PTPRB, PTPRQ, CD300LG, LIPJ, LY6S, SLC22A16, WEE2, TMEM212, WNT11, OVOL3, NPIPB7, TAS1R3, OPN5, C6,
GLIPR1L2, KDM4A, NPFF, C1QL2, BHLHA9, UPK3B, PHOX2A, C2orf66, NANOGNB, ANKRD60, CXCR6, RESP18, KCNS1, S100A14, CERKL, KCNK4, GLYATL3, CTF1, TP53AIP1, FOXP2, SPAG11B, MAGEA11, CMTM2, HSPB9, KAZALD1,
PPP1R14D, P2RX6, TTC24, TTC22, SFTA2, CLEC18B, FAM151A, GJB6, SERPINB2, CSF1R, CYTH4, PGR, SCNN1D, TPPP3, NKX6-1, CRYBA1, MESP1, IGF2, FBXO47, FOSB, TCF21, EN1, DUOXA1, IL17B, CD22,
MSANTD1, THEM5, SLCO1C1, NLRP5, C10orf95, PADI4, MRGPRX3, CYP3A43, TTC36, CD8A, DSPP, GH2, IRX1, MAEL, ASCL5, GLB1L, POLR1C, FEM1B, NID2, U2AF1, NAP1L3, SH2D4A, PCDHA6, SLC26A3, FBLN5,
MED11, THSD8, PRTFDC1, GLRB, C2orf68, GMFB, MAPK9, EIF4EBP3, SNUPN, SEMA3G, PCDHGB2, DYDC1, LYPD6, CNGA4, SIM2, GRAMD2A, DISC1, ZNF280B, TARS3, PLEKHJ1, PROSER1, DNPEP, SALL4, HTATSF1, NOTCH1,
MARS1, RCHY1, SYT17, BKGD, MMP2, LRP3, RHOH, HSPH1, CCDC88A, COL9A3, ATP10D, CLP1, GLA, PDE4DIP, YWHAB, COBLL1, CPSF6, SRF, PSMD2, TUFM, GALR1, GYG2, ZSCAN12, MTFR1L, ZNF649,
H3-3B, WDR77, CDC42EP2, PPID, ITPA, SUPT6H, ENSA, DNAJC11, PRDX4, SUCLG2, RAMAC

Decreased expression (137):
- TICAM2 (TIR domain containing adaptor molecule 2)
- PDE1C (phosphodiesterase 1C)
- BBOX1 (gamma-butyrobetaine hydroxylase 1)
- RPL13 (ribosomal protein L13)
- DR1 (down-regulator of transcription 1)
- RASSF5 (Ras association domain family member 5)
- ZNF324 (zinc finger protein 324)
- KCNMB2 (potassium calcium-activated channel subfamily M regulatory beta subunit 2)
- CLCC1 (chloride channel CLIC like 1)
- CTRL (chymotrypsin like)
- FRRS1L (ferric chelate reductase 1 like)
- ABHD11 (abhydrolase domain containing 11)
- FLRT3 (fibronectin leucine rich transmembrane protein 3)
- FAM161B (FAM161 centrosomal protein B)
- ZBTB7A (zinc finger and BTB domain containing 7A)
- PCNX4 (pecanex 4)
- CCDC7 (coiled-coil domain containing 7)
- MAP2K4 (mitogen-activated protein kinase kinase 4)
- RAB38 (RAB38, member RAS oncogene family)
- HPCA (hippocalcin)
- FOXJ2 (forkhead box J2)
- TLNRD1 (talin rod domain containing 1)
- C12orf43 (chromosome 12 open reading frame 43)
- ABHD12 (abhydrolase domain containing 12, lysophospholipase)
- CD96 (CD96 molecule)
- IKZF3 (IKAROS family zinc finger 3)
- TMPRSS4 (transmembrane serine protease 4)
- ALDOB (aldolase, fructose-bisphosphate B)
- SLC22A9 (solute carrier family 22 member 9)
- SLC22A6 (solute carrier family 22 member 6)
- C20orf203 (chromosome 20 open reading frame 203)
- RAMP3 (receptor activity modifying protein 3)
- GPRASP3 (G protein-coupled receptor associated sorting protein family member 3)
- RHOV (ras homolog family member V)
- ALDH1A1 (aldehyde dehydrogenase 1 family member A1)
- RAMACL (RNA guanine-7 methyltransferase activating subunit like)
- SPAG4 (sperm associated antigen 4)
- RALGDS (ral guanine nucleotide dissociation stimulator)
- TMEM229B (transmembrane protein 229B)
- LDHD (lactate dehydrogenase D)
- OR2A42 (olfactory receptor family 2 subfamily A member 42)
- PDZD9 (PDZ domain containing 9)
- CCDC63 (coiled-coil domain containing 63)
- COL7A1 (collagen type VII alpha 1 chain)
- XKR9 (XK related 9)
- CD1D (CD1d molecule)
- BRINP3 (BMP/retinoic acid inducible neural specific 3)
- OR2A5 (olfactory receptor family 2 subfamily A member 5)
- MAGED4 (MAGE family member D4)
- DNAAF19 (dynein axonemal assembly factor 19)
- CORO6 (coronin 6)
- NELL1 (neural EGFL like 1)
- HSD17B1 (hydroxysteroid 17-beta dehydrogenase 1)
- GP1BA (glycoprotein Ib platelet subunit alpha)
- DUSP26 (dual specificity phosphatase 26)
- NCR3LG1 (natural killer cell cytotoxicity receptor 3 ligand 1)
- IGFBP7 (insulin like growth factor binding protein 7)
- PTGDR (prostaglandin D2 receptor)
- BMPER (BMP binding endothelial regulator)
- SPATA9 (spermatogenesis associated 9)
- ABCB1 (ATP binding cassette subfamily B member 1)
- GPR68 (G protein-coupled receptor 68)
- CDHR4 (cadherin related family member 4)
- INSL6 (insulin like 6)
- TICAM1 (TIR domain containing adaptor molecule 1)
- MDGA1 (MAM domain containing glycosylphosphatidylinositol anchor 1)
- LIF (LIF interleukin 6 family cytokine)
- PRAF2 (PRA1 domain family member 2)
- MCTP1 (multiple C2 and transmembrane domain containing 1)
- UBE3B (ubiquitin protein ligase E3B)
- LMO2 (LIM domain only 2)
- CMKLR1 (chemerin chemokine-like receptor 1)
- TMEM272 (transmembrane protein 272)
- TTLL10 (tubulin tyrosine ligase like 10)
- PLCH1 (phospholipase C eta 1)
- ZNF706 (zinc finger protein 706)
- NOS1 (nitric oxide synthase 1)
- STK25 (serine/threonine kinase 25)
- SATL1 (spermidine/spermine N1-acetyl transferase like 1)
- FOCAD (focadhesin)
- APOLD1 (apolipoprotein L domain containing 1)
- ZNF211 (zinc finger protein 211)
- CRB2 (crumbs cell polarity complex component 2)
- HYAL2 (hyaluronidase 2)
- CIAPIN1 (cytokine induced apoptosis inhibitor 1)
- SLC39A1 (solute carrier family 39 member 1)
- COQ9 (coenzyme Q9)
- CPSF7 (cleavage and polyadenylation specific factor 7)
- ECT2 (epithelial cell transforming 2)
- ZNF529 (zinc finger protein 529)
- NPRL3 (NPR3 like, GATOR1 complex subunit)
- WNT5A (Wnt family member 5A)
- DNMT3B (DNA methyltransferase 3 beta)
- CEP72 (centrosomal protein 72)
- PROM2 (prominin 2)
- NOXRED1 (NADP dependent oxidoreductase domain containing 1)
- WDR31 (WD repeat domain 31)
- SCN1B (sodium voltage-gated channel beta subunit 1)
- ANXA4 (annexin A4)
- UNC5A (unc-5 netrin receptor A)
- DENND5A (DENN domain containing 5A)
- HID1 (HID1 domain containing)
- NEURL1 (neuralized E3 ubiquitin protein ligase 1)
- IFIT5 (interferon induced protein with tetratricopeptide repeats 5)
- ZNF770 (zinc finger protein 770)
- EDEM1 (ER degradation enhancing alpha-mannosidase like protein 1)
- NAXE (NAD(P)HX epimerase)
- ADCY6 (adenylate cyclase 6)
- AMZ1 (archaelysin family metallopeptidase 1)
- ALG8 (ALG8 alpha-1,3-glucosyltransferase)
- NKAIN1 (sodium/potassium transporting ATPase interacting 1)
- SLK (STE20 like kinase)
- CAMK2G (calcium/calmodulin dependent protein kinase II gamma)
- ZNF527 (zinc finger protein 527)
- GABPA (GA binding protein transcription factor subunit alpha)
- SERPINE2 (serpin family E member 2)
- EEFSEC (eukaryotic elongation factor, selenocysteine-tRNA specific)
- MOG (myelin oligodendrocyte glycoprotein)
- ZDHHC19 (zDHHC palmitoyltransferase 19)
- PLEKHB1 (pleckstrin homology domain containing B1)
- TCL1B (TCL1 family AKT coactivator B)
- ZNF2 (zinc finger protein 2)
- CFL1 (cofilin 1)
- AUP1 (AUP1 lipid droplet regulating VLDL assembly factor)
- FASN (fatty acid synthase)
- CSF2RA (colony stimulating factor 2 receptor subunit alpha)
- C20orf96 (chromosome 20 open reading frame 96)
- ZFPM1 (zinc finger protein, FOG family member 1)
- ELF1 (E74 like ETS transcription factor 1)
- ZBTB8B (zinc finger and BTB domain containing 8B)
- SALL3 (spalt like transcription factor 3)
- DCAF16 (DDB1 and CUL4 associated factor 16)
- SLC25A6 (solute carrier family 25 member 6)
- SLC4A10 (solute carrier family 4 member 10)
- GRB10 (growth factor receptor bound protein 10)
- HDAC3 (histone deacetylase 3)
- ZFP2 (ZFP2 zinc finger protein)
